Organism: Mus musculus
Source: Enrichr library RNAseq Automatic GEO Signatures Mouse
Set type: genes differentially expressed between conditions of a GEO RNA-seq study

Up-regulated or higher (250):
1700013H16Rik, Actn1, Afdn, Akap9, Alkbh5, Amer1, Angel2, Ankrd17, Ano6, Arid3a, Arid4a, Arih1, Atp11c, Atp2a2, Atrx, Bcor, Bicdl1, Bltp1, Bmp5, Bmp6, Brdt, Brwd1, Btg4, C2cd5, Cacnb3,
Carmil1, Cbln1, Ccndbp1, Cd55, Cdc42se2, Chn1, Clic4, Cnot7, Cpeb2, Csde1, Cul1, Dcdc2c, Ddx4, Deptor, Dtx2, Dusp7, E2f5, E330034G19Rik, Eif1ad17, Elavl2, Ermp1, Fam117b, Fam13c, Fam199x, Fam241b,
Fat1, Fbxo43, Fbxw22, Fhod3, Fmn2, Foxo1, Foxo3, Foxo4, Fryl, Fundc1, Fyco1, Fyn, Fzd4, Fzd7, Gabpa, Gas2l3, Gm10110, Gm10662, Gm12612, Gm13140, Gm13238, Gm26920, Gm28439, Gm43498, Gm4513,
Gm4565, Gm4567, Gm5117, Gm5891, Gm5989, Gm6882, Hdac6, Herc2, Herpud2, Hirip3, Hmgn5, Hnrnpul2, Cpd, Ice1, Icmt, Ilrun, Insm1, Ipo8, Itpr1, Jak1, Kbtbd8, Kdm6b, Khdc1b, Kif5b, Kit,
Klhl8, Kmt2c, Kpna2, Kpna3, Lmo7, Lnpep, Lratd2, Lrrc40, Lsm14a, Lsm14b, Map4k5, Mat2b, Mctp2, Mcu, Mdm4, Meioc, Mex3b, Midn, Morf4l2, Mpdz, Mplkipl1, Mrip-ps, Msl1, mt-Atp6, mt-Cytb,
Mtcl1, Mtss1, Mtus1, Myh9, Naa30, Nab1, Nat8l, Nav2, Nek1, Nek6, Nus1, Obox3, Obox4-ps28, Obox5, Odf2, Omt2a, Omt2b, Oosp1, Otud4, Pard3, Pcdh9, Pdzd2, Pigf, Pla2g4c, Pld1,
Plekha8, Pnma5, Pole4, Polr2c, Pramel18, Pramel24, Pramel3b, Prob1, Psip1, Ptbp2, Qki, Rab11a, Raf1, Ranbp9, Rassf8, Ric1, Rims1, Rnf220, Rnf38, RP24-560O24.2, Rpe, Rpia, Rps2-ps10, Rrbp1, Rspo2,
Scml2, Sdc1, Secisbp2l, Sema4d, Sfmbt1, Sgms1, Siah2, Skic3, Slc30a1, Slc30a2, Slc39a10, Slco4a1, Smagp, Smim14, Snx18, Snx9, Sox2, Spen, Spin1, Spire1, Ssbp3, Sspn, Stau1, Strn, Suco,
Sycp1, Syt11, Tab3, Tbc1d23, Tbx3, Tcf12, Me1, Tchh, Tcstv6a, Tdpoz1, Tent4a, Tent5c, Tet3, Tex15, Tiam1, Tiparp, Tktl1, Tmbim6, Tmem132c, Tmem72, Tnfrsf22, Tnks, Tnrc6b, Tob1, Trim36, Trim61,
Trip12, Trps1, Tspan5, Ube2d2a, Ube2d3, Ubqln2, Ugcg, Uhrf1, Unc50, Usp15, Usp31, Usp9x, Wasl, Wee2, Wtap, Wwc2, Zbed3, Zfp352, Zfp367, Zfp36l2, Zfp654, Zfp800, Zscan4b, Zscan4f

Down-regulated or lower (250):
Usp22, Gpr137b, Slc5a3, Gpd2, Lsm12, Eef2, Supt5, Tars1, Psap, Ptges3, Ntmt1, H4c16, Zmpste24, Gapvd1, Tfrc, Hnrnpu, H2-Q7, Dppa2, Hnrnpa2b1, Utp6, Smarcad1, Hspa8, Gpr161, Tbl3, Mrfap1,
Srl, Zbed4, Anapc7, L2hgdh, Prkcd, Larp1, Sprtn, Slc25a3, Abcf1, Ctsl, Slc49a4, Hsp90ab1, Oga, Bclaf1, Rrp12, Psmc5, Gja1, Mat2a, Zfp518b, AC132444.6, Slc4a11, Gpatch4, Hnrnpab, Cand1, Ppm1g,
Parp1, Polr3a, Impact, Tex19.1, Slc12a2, Rps2, Kpna2rt, Zmiz1, Hspa4, AC132444.1, Depdc7, Pla2g15, Slc16a6, Arih2, Hdgf, Nol6, Wdr75, AC168977.1, Pfkfb3, Pabpc4, Acsl4, Sltm, Als2, Sae1, Rnf125,
Aqr, Cul5, Chaf1a, Nipal1, Sord, Cdc20, Impdh1, Gm11839, Gemin5, Eif4g2, Gadd45b, Ipo7, Eif4e, Phgdh, Sox13, Elovl6, Polr3e, Pramel7, Susd6, Timd2, Naalad2, AU018091, Prpf8, Nxf1, Med1,
Pank3, Eef1a1, Urb1, Eif5, Igf2r, Hsp90b1, Tpx2, Gm21769, Cebpa, Gnl2, Gm20716, Eif3b, Gm13034, Akap1, Zdhhc7, Gart, Ddit4, Jade1, Jmy, Bop1, Nudt4, Atg3, Zfp292, Gm12626, Nemp1,
Trip13, Clpx, Gab1, Isyna1, Exoc3l2, Rtn4, Glul, C130074G19Rik, Sgk1, Rxra, Eif4h, Uap1, Cad, Sos1, Kansl3, Wdr81, CAAA01093181.2, Xpo1, Amd2, Top2a, Nolc1, Frrs1, Npm1, Cmah, Odc1,
Acin1, Rsl24d1, Tsr1, Bbx, Trim43a, Faap24, Nub1, Gclc, Zfp697, Smpd1, H2-Q6, Cpne1, Flvcr2, Tnks2, Trim6, Socs3, Ccdc117, Eif5b, Slc5a6, Gm12620, Tmppe, Alppl2, Eif3c, Rrm2, Abce1,
Brf2, Tdpoz8, Gm15459, Arhgef3, Eif4a3l1, Lyar, Supt16, Impdh2, Gcsh, Slc6a6, Thrap3, Trim28, Slc19a3, Polr1a, Ccdc137, Ptma, Aars1, Arrb1, Lemd3, Sp110-ps1, Kdm5b, Pes1, Tardbp, Nudcd3, Dnaja1,
Polr2a, Rab11fip1, Etnk1, Sp110, Pelp1, Ube2e1, Srsf7, Tle3, Cct5, Wdr43, Zfp820, Eif4g1, Retreg3, Tfcp2, Mybbp1a, Eif3a, Tbc1d9, Pa2g4, Spic, Smg8, Gm8038, Zfp981, Rps3, Haspin, Ints6,
Ppp4r3a, Sp140l2, Ei24, Impdh2-ps, Tsc22d4, Psmd2, Ddx21, Cfdp1, Slc4a1ap, Pramel56, Zfp644, Ppia, Hspa5, Srsf5, Klf3, Csnk2a1-ps3, Spty2d1, Vmp1, Fbl, Phrf1, Fbxo15, Klhl21, Bag3, Nucleolin, Lrrc58

Gene list: Transfer Directly Multiple Repressive GSE87872 1
Study: GSE87872
